# Like Nk Display Zika GSE148205 1

Organism: Mus musculus
Source: Enrichr library RNAseq Automatic GEO Signatures Mouse
Set type: genes differentially expressed between conditions of a GEO RNA-seq study

Up-regulated or higher (250):
2900026A02Rik, Abtb3, Acp3, Acsf2, Adam19, Adgra3, Adgrg3, Adgrg5, Adgrl1, Aff3, Ahcyl2, Ahr, Aim2, Apol7b, Arhgap5, Asb2, Atp10a, Atp8a2, Axin2, Batf3, Baz2b, Bicdl1, Bmp7, Cables1, Camk4,
Cap2, Carmil2, Cbfa2t3, Ccdc102a, Ccdc85c, Ccdc92, Ccr2, Cd101, Cd160, Cd200r1, Cd22, Cd226, Cd27, Cd2ap, Cd93, Cdc6, Cdk6, Cdon, Celf2, Cenpf, Cep85, Chl1, Chst15, Ckb, Clcn3,
Clip3, Clstn1, Cmtm7, Cmya5, Col19a1, Crtam, Ctla2a, Cxcr3, Cyth3, Dck, Dgka, Diaph3, Dll1, Dock8, Dock9, Drosha, Dscam, Dsp, Dtx1, Dtx3, E2f3, Eeig1, Emb, Esr1, Faah,
Fchsd2, Gbp6, Gcnt1, Gdf11, Gdpd5, Gm17509, Gpr18, Gpr183, Gpr55, H2-Oa, Hdac4, Hipk1, Hk3, Hook1, Hvcn1, Icos, Icosl, Igf1r, Iigp1, Ikzf2, Il21r, Il2ra, Il3ra, Il6st, Il7r,
Inpp4b, Ipcef1, Irf4, Itgad, Itgax, Itgb3, Itpr3, Jag1, Jak2, Jak3, Kbtbd11, Kcnc1, Kif11, Kif20a, Kifc3, Kit, Knl1, Kntc1, Ksr1, Lag3, Lrp5, Ltb, Ly6e, Lyst, Man2a2,
Map3k9, Map4k1, Mast4, Mcf2l, Mcm10, Mcoln3, Mdn1, Mfsd2a, Mfsd6, Mgat4a, Mgst2, Mis18bp1, Mki67, mt-Co2, Myb, N4bp2l1, Nav2, Ncapg, Ndst1, Nfatc2, Nfkb1, Nrgn, Nusap1, Oas3, P2rx7,
Parp8, Patj, Pclaf, Pdk1, Pecam1, Phf19, Pim2, Pitpnm2, Pkp4, Plxnc1, Podnl1, Pou6f1, Ppp1r16b, Prc1, Psd2, Pstpip1, Ptpn13, Ptpn3, Ptprj, Rab11fip1, Rai1, Ralgds, Rapgef6, Rasgrp1, Rassf2,
Rbpj, Rcsd1, Ret, Rflnb, Rftn1, Rnf123, Rnf144a, Rnf157, Rnf213, Rnf217, Rnf43, Rora, Rpgrip1, Scart1, Scn1b, Sema6d, Serpina3f, Serpina3g, Sesn3, Sh3pxd2a, Sidt1, Slamf6, Slc11a2, Slc27a6, Slc38a1,
Slco3a1, Smyd2, Sntb1, Sntb2, Socs2, Spint2, Srm, St6galnac3, Stk39, Tacc2, Tapbpl, Tcf12, Tcf7, Thy1, Ticrr, Tjp2, Tmem131l, Tmem154, Tmem176a, Tmem176b, Tnfaip8, Tnfrsf25, Tnfrsf26, Tnfsf10, Tnfsf14,
Tnfsf8, Togaram2, Tox, Tpbgl, Traf3ip2, Treml2, Trgc4, Ttbk1, Ttc28, Ttn, Uhrf1, Unc5a, Vars1, Vipr1, Whrn, Xylt1, Xylt2, Zc3h12d, Zfp512, Zfp608, Zfp683, Zfp704, Zmat4, Zmiz2, Znrf1

Down-regulated or lower (250):
Abca1, AC109138.1, Acap2, Acss2, Adamts14, Adrb1, Ahnak, AIM1, Ak3, Anxa8, Arhgap31, Arhgef18, Arl8a, As3mt, Atg4d, Atosb, Atp10d, Atp13a2, Atp1a3, Atp1b1, Atp2a3, Azi2, B3gnt5, B3gnt7, Baiap3,
Bicral, Borcs7, Ca5b, Cadm3, Camk2n1, Capn2, Carns1, Casp7, Ccdc71l, Cd48, Cd9, Cdc20b, Cdc42ep1, Cdc42ep4, Cdh22, Cdk14, Cers2, Cma1, Cmklr1, Coro2a, Cpeb3, Ctsc, Ctsd, Cx3cr1, Cym,
Cyp17a1, Cyth4, Dab2ip, Dapk2, Dcp1b, Dennd2b, Dennd5a, Dipk1a, Dock5, Dpysl2, Eeig2, Elmo2, Emilin2, Emp3, Enpp4, Entpd1, Esyt1, F2r, Fam117a, Fbxl2, Fbxo31, Fcgr2b, Fgd6, Fgl2, Fibp,
Flna, Foxd2, Fry, Gab2, Gm14125, Gm4956, Gm6501, Gnptab, Gns, Golm1, Gp1bb, Gpc1, Gpx8, Gramd4, Gsap, Gvin1, Gvin4, Gzma, Gzmb, Heatr9, Hid1, Hsd11b1, Ifitm10, Il12rb2, Il18rap,
Inf2, Inpp4a, Itgam, Itgb2, Kcnab2, Kcnj8, Kctd11, Khdc1a, Khdc1b, Klf12, Klra10, Klra14-ps, Klra3, Klra8, Klra9, Klrb1c, Klrd1, Klre1, Klrg1, Kpna4, L1cam, Lasp1, Lats2, Ldlrap1, Lipa,
Lpin1, Lrp6, Ly6a2, Ly6c1, Ly6c2, Lzts1, Macir, Marveld1, Mcam, Meis3, Mfhas1, Mical1, Mindy1, Mxi1, Mylip, N4bp1, Ncald, Nck2, Ndnf, Nfic, Nhsl2, Niban2, Nod1, Nsmf, Nuak2,
Oplah, Oxr1, Pacsin2, Pald1, Parm1, Pced1b, Pde1b, Pdlim5, Peak1, Peg10, Pgghg, Phactr2, Phf1, Pias3, Pik3cb, Plcg1, Plec, Pogk, Ppm1j, Ppp4r2, Prdm1, Prex1, Prf1, Prune1, Ptgs1,
Ptpn12, Ptpn4, Pxylp1, Qprt, Rab11fip4, Rac3, Rap1gap2, Rap2a, Rap2b, Rhoc, Rhof, Rhpn1, Rnf216, RP23-145I16.3, S100a6, S1pr4, S1pr5, Samd9l, Sbk1, Scimp, Septin11, Septin5, Serpinb9b, Slc25a24, Slc2a3,
Slc35e4, Slc39a13, Slc41a2, Smarcd3, Snx10, Xdh, Spata13, Spn, Srcin1, St3gal4, Steap3, Stx11, Sun1, Susd3, Syne3, Syt11, Sytl2, Tbc1d30, Tbkbp1, Tbx21, Tef, Tgfbrap1, Timp2, Tjp1, Tle1,
Tmcc3, Tmem151a, Tmem163, Tmem71, Tmtc1, Tnfsf12, Tnk2, Top1mt, Tspan5, Tulp4, Tyk2, Vat1, Vopp1, Zbtb38, Zdhhc15, Zeb2, Zfhx3, Zfp318, Zfp52, Zfp609, Zfp677, Zfp696, Zhx3, Zmiz1, Zyx

Study: GSE148205
